Organism: Homo sapiens
Source: Enrichr library LINCS L1000 Chem Pert
Set type: genes differentially expressed after treatment with a drug or compound
Resource: https://clue.io/

Up-regulated or higher (78):
- EIF1AX (eukaryotic translation initiation factor 1A X-linked)
- ATP2C1 (ATPase secretory pathway Ca2+ transporting 1)
- BOP1 (BOP1 ribosomal biogenesis factor)
- HIGD2A (HIG1 hypoxia inducible domain family member 2A)
- BCLAF1 (BCL2 associated transcription factor 1)
- NUSAP1 (nucleolar and spindle associated protein 1)
- AQP1 (aquaporin 1 (Colton blood group))
- UTP14A (UTP14A small subunit processome component)
- GTF2E2 (general transcription factor IIE subunit 2)
- NOP14-AS1 (NOP14 antisense RNA 1)
- CALU (calumenin)
- TDRD3 (tudor domain containing 3)
- CAMK1D (calcium/calmodulin dependent protein kinase ID)
- SMNDC1 (survival motor neuron domain containing 1)
- ERG (ETS transcription factor ERG)
- TBC1D1 (TBC1 domain family member 1)
- AURKA (aurora kinase A)
- RNGTT (RNA guanylyltransferase and 5'-phosphatase)
- ARHGAP35 (Rho GTPase activating protein 35)
- ITM2B (integral membrane protein 2B)
- GPR137 (G protein-coupled receptor 137)
- ABCA5 (ATP binding cassette subfamily A member 5)
- ZC3H7B (zinc finger CCCH-type containing 7B)
- SH3BP5 (SH3 domain binding protein 5)
- ARL6IP1 (ARL6 interacting reticulophagy regulator 1)
- KCND3 (potassium voltage-gated channel subfamily D member 3)
- DEFB1 (defensin beta 1)
- PKP3 (plakophilin 3)
- ATG9A (autophagy related 9A)
- CHKB (choline kinase beta)
- NABP1 (nucleic acid binding protein 1)
- CACNG5 (calcium voltage-gated channel auxiliary subunit gamma 5)
- CTRL (chymotrypsin like)
- FRMPD4 (FERM and PDZ domain containing 4)
- TCERG1 (transcription elongation regulator 1)
- KIF5C (kinesin family member 5C)
- JPT2 (Jupiter microtubule associated homolog 2)
- DIPK2B (divergent protein kinase domain 2B)
- CCHCR1 (coiled-coil alpha-helical rod protein 1)
- CHD8 (chromodomain helicase DNA binding protein 8)
- APEH (acylaminoacyl-peptide hydrolase)
- PPP1CA (protein phosphatase 1 catalytic subunit alpha)
- HOMER2 (homer scaffold protein 2)
- CACNG4 (calcium voltage-gated channel auxiliary subunit gamma 4)
- FEZ2 (fasciculation and elongation protein zeta 2)
- AASS (aminoadipate-semialdehyde synthase)
- MVB12B (multivesicular body subunit 12B)
- F7 (coagulation factor VII)
- APOOL (apolipoprotein O like)
- HNF4G (hepatocyte nuclear factor 4 gamma)
- B4GALT4 (beta-1,4-galactosyltransferase 4)
- SIRT3 (sirtuin 3)
- SLC5A6 (solute carrier family 5 member 6)
- ARID1A (AT-rich interaction domain 1A)
- FAM149B1 (family with sequence similarity 149 member B1)
- FBXL12 (F-box and leucine rich repeat protein 12)
- CARMIL1 (capping protein regulator and myosin 1 linker 1)
- HNRNPAB (heterogeneous nuclear ribonucleoprotein A/B)
- ATP5F1D (ATP synthase F1 subunit delta)
- ADAMTS7 (ADAM metallopeptidase with thrombospondin type 1 motif 7)
- CRB1 (crumbs cell polarity complex component 1)
- NPHP4 (nephrocystin 4)
- CDC40 (cell division cycle 40)
- SPAG7 (sperm associated antigen 7)
- PDE4DIP (phosphodiesterase 4D interacting protein)
- LAP3 (leucine aminopeptidase 3)
- AKR1B1 (aldo-keto reductase family 1 member B)
- ATP11A (ATPase phospholipid transporting 11A)
- KIRREL1 (kirre like nephrin family adhesion molecule 1)
- ATXN10 (ataxin 10)
- DNAI2 (dynein axonemal intermediate chain 2)
- DCAF8 (DDB1 and CUL4 associated factor 8)
- GABRB3 (gamma-aminobutyric acid type A receptor subunit beta3)
- CREB3L1 (cAMP responsive element binding protein 3 like 1)
- BMP5 (bone morphogenetic protein 5)
- CHPF2 (chondroitin polymerizing factor 2)
- ATP2B3 (ATPase plasma membrane Ca2+ transporting 3)
- GRM5 (glutamate metabotropic receptor 5)

Down-regulated or lower (72):
OSGIN1 CD63 ID4 ASGR1 MSX1 CNOT8 IGHM IPO7 GNPDA1 COL6A1 CCL22 XK NRG1 CENPC HELZ ACKR2 PRDM14 CASP10 AHCYL2 GJB3 ABR MTMR7 AKAP13 DAXX SERPINB3
LOC100287387 PVR MAP2K2 MELK DHRS2 ITGB5 BAD CTTN FPGS SRC ARHGAP15 EIF5A EML3 ABCC8 CTSD C3 RRN3 MFNG DDX19A CLEC7A NPM1 SLC19A4P CPOX EIF5B CDC16
CCND3 CUL4B ANK2 ZNF821 ARIH2 ELF5 RFC2 NCR3 IFI44L PAICS EHD1 MEIS3P1 DNAJC16 NBR1 DOCK6 GABPB1-IT1 CALD1 HEBP2 ZNF586 HCK HSPH1 KXD1

Gene list: CPC008 HEPG2 6H-BRD-K89059493-10.0
